# LJP009 PC3 24H-PF-3758309-0.37

Organism: Homo sapiens
Source: Enrichr library LINCS L1000 Chem Pert
Set type: genes differentially expressed after treatment with a drug or compound
Resource: https://clue.io/

Up-regulated or higher (126):
- ABLIM1 (actin binding LIM protein 1)
- ACKR1 (atypical chemokine receptor 1 (Duffy blood group))
- ACKR3 (atypical chemokine receptor 3)
- ADARB1 (adenosine deaminase RNA specific B1)
- AGR2 (anterior gradient 2, protein disulphide isomerase family member)
- AKR1B10 (aldo-keto reductase family 1 member B10)
- AQP3 (aquaporin 3 (Gill blood group))
- AREG (amphiregulin)
- ARFIP2 (ARF interacting protein 2)
- ATP1B1 (ATPase Na+/K+ transporting subunit beta 1)
- ATP6V0D1 (ATPase H+ transporting V0 subunit d1)
- BASP1 (brain abundant membrane attached signal protein 1)
- CCDC92 (coiled-coil domain containing 92)
- CCL13 (C-C motif chemokine ligand 13)
- CCL18 (C-C motif chemokine ligand 18)
- CD52 (CD52 molecule)
- CD59 (CD59 molecule (CD59 blood group))
- CDKN1A (cyclin dependent kinase inhibitor 1A)
- CHIC2 (cysteine rich hydrophobic domain 2)
- CLU (clusterin)
- COL4A2 (collagen type IV alpha 2 chain)
- CRIP1 (cysteine rich protein 1)
- CSRP1 (cysteine and glycine rich protein 1)
- CXCL13 (C-X-C motif chemokine ligand 13)
- DACH1 (dachshund family transcription factor 1)
- DSP (desmoplakin)
- DUSP14 (dual specificity phosphatase 14)
- DUSP3 (dual specificity phosphatase 3)
- DUSP5 (dual specificity phosphatase 5)
- EFNB2 (ephrin B2)
- ETNK1 (ethanolamine kinase 1)
- F13A1 (coagulation factor XIII A chain)
- F2RL1 (F2R like trypsin receptor 1)
- FABP4 (fatty acid binding protein 4)
- FAM30A (family with sequence similarity 30 member A)
- FHL1 (four and a half LIM domains 1)
- FLNA (filamin A)
- GATA3 (GATA binding protein 3)
- GFUS (GDP-L-fucose synthase)
- H1-2 (H1.2 linker histone, cluster member)
- H2AC6 (H2A clustered histone 6)
- H2BC12 (H2B clustered histone 12)
- H2BC12L (H2B clustered histone 12 like)
- H2BC5 (H2B clustered histone 5)
- H2BC7 (H2B clustered histone 7)
- H3C10 (H3 clustered histone 10)
- H4C8 (H4 clustered histone 8)
- HOPX (HOP homeobox)
- HOXA10 (homeobox A10)
- HSPA1A (heat shock protein family A (Hsp70) member 1A)
- HTATIP2 (HIV-1 Tat interactive protein 2)
- ICAM3 (intercellular adhesion molecule 3)
- IDS (iduronate 2-sulfatase)
- IER5 (immediate early response 5)
- IL32 (interleukin 32)
- ITGA3 (integrin subunit alpha 3)
- KDM2A (lysine demethylase 2A)
- KRT14 (keratin 14)
- KRT17 (keratin 17)
- KRT18 (keratin 18)
- KRT8 (keratin 8)
- LCN2 (lipocalin 2)
- LDOC1 (LDOC1 regulator of NFKB signaling)
- LGMN (legumain)
- LMNA (lamin A/C)
- LXN (latexin)
- LY75 (lymphocyte antigen 75)
- LYZ (lysozyme)
- MAFF (MAF bZIP transcription factor F)
- MAP7 (microtubule associated protein 7)
- MAPKAPK2 (MAPK activated protein kinase 2)
- MICAL2 (microtubule associated monooxygenase, calponin and LIM domain containing 2)
- MMP7 (matrix metallopeptidase 7)
- MT1F (metallothionein 1F)
- MXI1 (MAX interactor 1, dimerization protein)
- NDRG1 (N-myc downstream regulated 1)
- NR4A2 (nuclear receptor subfamily 4 group A member 2)
- NXN (nucleoredoxin)
- OPTN (optineurin)
- P4HTM (prolyl 4-hydroxylase, transmembrane)
- PALLD (palladin, cytoskeletal associated protein)
- PECAM1 (platelet and endothelial cell adhesion molecule 1)
- PEG10 (paternally expressed 10)
- PERP (p53 apoptosis effector related to PMP22)
- PHF20 (PHD finger protein 20)
- PI3 (peptidase inhibitor 3)
- PIK3C2B (phosphatidylinositol-4-phosphate 3-kinase catalytic subunit type 2 beta)
- PLA2G2A (phospholipase A2 group IIA)
- PNMA1 (PNMA family member 1)
- PON2 (paraoxonase 2)
- PSENEN (presenilin enhancer, gamma-secretase subunit)
- RAD9A (RAD9 checkpoint clamp component A)
- RARRES1 (retinoic acid receptor responder 1)
- RBKS (ribokinase)
- RIOK3 (RIO kinase 3)
- RNF11 (ring finger protein 11)
- S100P (S100 calcium binding protein P)
- SCAND1 (SCAN domain containing 1)
- SEL1L3 (SEL1L family member 3)
- SELL (selectin L)
- SERPINB1 (serpin family B member 1)
- SLC16A3 (solute carrier family 16 member 3)
- SLC22A4 (solute carrier family 22 member 4)
- SLC2A1 (solute carrier family 2 member 1)
- SLC2A3 (solute carrier family 2 member 3)
- SPAG4 (sperm associated antigen 4)
- SPINK2 (serine peptidase inhibitor Kazal type 2)
- SPINT2 (serine peptidase inhibitor, Kunitz type 2)
- SRGN (serglycin)
- SYNGR2 (synaptogyrin 2)
- TFAP2A (transcription factor AP-2 alpha)
- TIPARP (TCDD inducible poly(ADP-ribose) polymerase)
- TM4SF1 (transmembrane 4 L six family member 1)
- TNFRSF10B (TNF receptor superfamily member 10b)
- TOB1 (transducer of ERBB2, 1)
- TPD52L1 (TPD52 like 1)
- TPD52L2 (TPD52 like 2)
- TPM2 (tropomyosin 2)
- TSPAN1 (tetraspanin 1)
- TUBA1A (tubulin alpha 1a)
- TUFT1 (tuftelin 1)
- UGDH (UDP-glucose 6-dehydrogenase)
- UROD (uroporphyrinogen decarboxylase)
- VWA5A (von Willebrand factor A domain containing 5A)
- WDTC1 (WD and tetratricopeptide repeats 1)
- YPEL5 (yippee like 5)

Down-regulated or lower (130):
ADA AEBP1 ANP32E ASPM AUTS2 BCHE BCLAF1 BIRC5 BLMH BUB1 C7 CCNA2 CD24 CDC25A CDK1 CENPF CENPN CENPU CEP55 CHEK1 CLC CTSH DBF4 DDX3Y DIRAS3
DLGAP5 DLK1 DTL EFEMP1 EIF1AY ETV1 FEN1 FMO3 FXYD6 GINS1 GINS2 GLUL GPNMB H4C3 HADH HMGB1 HMGB2 HNRNPDL IGFBP3 IGFBP5 IGLL1 IL1B KAT6B KIF14 KIF15
KIF20A LANCL2 LMO4 LSM6 MAD2L1 MAPKAPK3 MCM10 MCM2 MCM3 MCM4 MCM5 MCM6 MEG3 MEIS2 MLLT11 MRPS2 MSH6 MYBL2 NASP NCAPG2 NES NPM1 NR1H2 NTS NUSAP1
OIP5 OLFML3 PAXIP1 PBK PCLAF PCNA PHGDH PLAUR POLE2 PPIE PRC1 PRIM1 PSAT1 PSD3 PWP1 RANBP1 RFC3 RPS4Y1 RPS5 RRM2 RUBCNL SEPHS1 SERPINE1 SET SKP2
SLC5A6 SMC4 SORL1 SPARC SPC25 SPRY2 SRPX STAR STEAP3 STMN1 SYNCRIP TCL1A TCN1 TFF3 THBD TIPIN TMPO TMSB15A TOP2A TRMT5 TTK TUBB TYMS UNG USP1
WT1 YKT6 ZBTB16 ZBTB18 ZW10
